GSE150679 CdCl2 M PostnatalDay42 Mm Liver
Homo sapiens, Enrichr library Diabetes Perturbations GEO 2022

Study: GSE150679
Set type: genes differentially expressed in disease samples or models against controls
Resource: https://appyters.maayanlab.cloud/#/Gene_Expression_T2D_Signatures

Down-regulated or lower (185):
ACKR3, ACOD1, ACTA2, ADCY1, ADRB3, ANKLE1, ANKRD37, ANKRD6, APOBR, AQP7, ATP10A, ATP2B2, B3GNT9, BATF, BLK, BTLA, BTNL2, CAMK2B, CCDC136, CCDC60, CCL4, CD200, CDH11, CDKL3, CEACAM20,
CENPE, CFAP53, CFAP61, CHRM3, CHTF18, CISH, CLDN15, CLDN6, CLEC18A, CNBD2, COL15A1, COL8A2, CPXM2, CSMD2, CTSE, CX3CL1, DCAF12L2, DCLK1, DCSTAMP, DPEP2, EFHC1, EFNA3, EGR1, ELF3, F13A1,
FAM217A, FAM25C, FBXO48, FCMR, FFAR1, FJX1, FMNL1, FXYD6, GABRA3, GCM1, GLI3, GPR12, GPR132, GPR137C, HAVCR2, HSD3B1, HSPB7, IGSF23, IL17RE, IL33R, ILDR2, IRAK3, ITGAX, JPH1, JRK,
LGI2, LPAR4, LRCH2, LY6D, MAMSTR, MAPK10, MBOAT1, MDGA2, MGAT4C, MIIP, MMP3, MMP9, MPO, MRAP2, MS4A1, MTHFD1L, MUC1, MYO15B, MYO1H, NAP1L5, NEBL, NKAIN1, NKX2-6, NPNT, OIP5,
OLFM2, OLFML2B, OLR1, P2RX1, PBX4, PDE4D, PDK3, PDPN, PHKG1, PIWIL4, PKDREJ, PLEKHS1, PLET1, PNMA1, PRC1, PRKCA, PRRG1, PRSS22, PRTN3, PSTPIP2, PYGM, R3HDML, RAD54B, RAG2, RAP1GAP2,
RBM46, RHEBL1, RNASE6, RNF151, RNF152, RPL21, RPL3L, RYR3, S100A8, SACK1A, SAMD11, SAXO4, SCN8A, SELL, SEMA3G, SERPINE1, SEZ6, SFRP2, SH2D1A, SIX2, SLC14A1, SLC25A30, SLC6A18, SLCO1C1, SMPDL3B,
SNCG, SORL1, SPAG5, SPECC1, SPINK5, SPINK6, SPON1, SPRR1A, SRD5A2, STOX2, STX11, TEX9, TGFB2, TIFA, TIPE3, TLR1, TMC3, TMC5, TMEM117, TMEM163, TMEM178B, TNC, TNFRSF13B, TNFRSF4, TNS4,
TOR1AIP1, TRIM10, TTN, UBE2QL1, UGT1A10, UGT1A8, VDR, VWA7, WFIKKN2, ZBED5
